# MGS709 Murine age10wk heart angiotensin2 treated catheterization v sham catheterization E-TIGR-121

Organism: Mus musculus
Source: Enrichr library SysMyo Muscle Gene Sets
Set type: genes differentially expressed in disease samples or models against controls
Resource: http://sys-myo.rhcloud.com/

Up-regulated or higher (96):
9330161L09Rik, Acot9, Adamts1, Adamts9, Adm, Aff1, AI607873, Akap12, Angptl4, Ankrd10, Asns, Atf3, Atp13a3, B4galt1, Baalc, Bhlhe40, Btg2, Carhsp1, Cd300lf, Ctps1, Cxcl5, Cyp1b1, Ddx21, Egr1, Egr2,
Eif5, Enc1, Eps8, Ereg, Fam43a, Fbxo33, Fbxo9, Fgf12, Fgl2, Fhl1, Fmnl2, Fos, Fosl2, Frzb, Gm26844, Gnai3, Gnl3, Guf1, Hbegf, Ier5, Il33, Inhbb, Ippk, Kcne4, Krt8,
Litaf, Lox, Map3k8, Mical3, Micall1, Nedd9, Myc, Osmr, Pappa, Pard6b, Pdpn, Pgm1, Picalm, Plin2, Ppp1r15b, Psat1, Ptgs2, Ptpn12, Ptpn2, Pus7l, Rai14, Rcan1, Rrad, Rrp8, Scaf8,
Serpine1, Slc39a14, Slc39a6, Slc39a8, Snx10, Sp3, Spcs3, Sphk1, Ssr1, Synpo2l, Thbs4, Tiam2, Tubb6, Uck2, Ugdh, Upk1b, Utp18, Yrdc, Zc3h7a, Zfp281, Zfp790

Study: E-TIGR-121
